Gene set: Berberine (chloride hydrate)_NCI-H1573
Species: Homo sapiens
Database: Harmonizome dataset Tahoe Therapeutics Tahoe 100M Perturbation Atlas
Description: Berberine (chloride hydrate) perturbation in NCI-H1573 cell line (Tahoe Therapeutics)
Set type: drug perturbation
Association: gene-drug perturbation associations by differential expression of gene following drug perturbation
Measurement: gene expression by RNA-seq

Increased expression (100):
- TXNRD1 (thioredoxin reductase 1)
- LAMA4 (laminin subunit alpha 4)
- PDLIM5 (PDZ and LIM domain 5)
- SCEL (sciellin)
- NSUN6 (NOP2/Sun RNA methyltransferase 6)
- ERRFI1 (ERBB receptor feedback inhibitor 1)
- DOCK5 (dedicator of cytokinesis 5)
- AREG (amphiregulin)
- SEMA3C (semaphorin 3C)
- GRAMD1B (GRAM domain containing 1B)
- MT2A (metallothionein 2A)
- LAMC2 (laminin subunit gamma 2)
- GPRC5A (G protein-coupled receptor class C group 5 member A)
- AHNAK (AHNAK nucleoprotein)
- TES (testin LIM domain protein)
- SMYD3 (SET and MYND domain containing 3)
- ITGA2 (integrin subunit alpha 2)
- MAML3 (mastermind like transcriptional coactivator 3)
- DSPP (dentin sialophosphoprotein)
- HSP90AA1 (heat shock protein 90 alpha family class A member 1)
- PHLDB2 (pleckstrin homology like domain family B member 2)
- ACSL3 (acyl-CoA synthetase long chain family member 3)
- LRBA (LPS responsive beige-like anchor protein)
- BZW1 (basic leucine zipper and W2 domains 1)
- CD55 (CD55 molecule (Cromer blood group))
- ATP2B1 (ATPase plasma membrane Ca2+ transporting 1)
- PDE4D (phosphodiesterase 4D)
- SLC38A2 (solute carrier family 38 member 2)
- ASPH (aspartate beta-hydroxylase)
- SIPA1L1 (signal induced proliferation associated 1 like 1)
- TOP1 (DNA topoisomerase I)
- OSMR (oncostatin M receptor)
- UGGT2 (UDP-glucose glycoprotein glucosyltransferase 2)
- BCAR3 (BCAR3 adaptor protein, NSP family member)
- EFNA5 (ephrin A5)
- LGALS12 (galectin 12)
- PM20D1 (peptidase M20 domain containing 1)
- SLTM (SAFB like transcription modulator)
- LMO7 (LIM domain 7)
- RIMS2 (regulating synaptic membrane exocytosis 2)
- FOXP1 (forkhead box P1)
- CXCL8 (C-X-C motif chemokine ligand 8)
- DNAJC5 (DnaJ heat shock protein family (Hsp40) member C5)
- NPM1 (nucleophosmin 1)
- NAP1L1 (nucleosome assembly protein 1 like 1)
- LRP12 (LDL receptor related protein 12)
- YBX3 (Y-box binding protein 3)
- EXT1 (exostosin glycosyltransferase 1)
- STAU2 (staufen double-stranded RNA binding protein 2)
- ITGB1 (integrin subunit beta 1)
- HECTD1 (HECT domain E3 ubiquitin protein ligase 1)
- NEDD4L (NEDD4 like E3 ubiquitin protein ligase)
- NRDC (nardilysin convertase)
- LIPH (lipase H)
- MYL6 (myosin light chain 6)
- ANXA1 (annexin A1)
- ELL2 (elongation factor for RNA polymerase II 2)
- NTN4 (netrin 4)
- XRCC5 (X-ray repair cross complementing 5)
- FBXW7 (F-box and WD repeat domain containing 7)
- SON (SON DNA and RNA binding protein)
- OXSR1 (oxidative stress responsive kinase 1)
- TRAPPC9 (trafficking protein particle complex subunit 9)
- SFPQ (splicing factor proline and glutamine rich)
- EXOC6B (exocyst complex component 6B)
- CTNND1 (catenin delta 1)
- FZR1 (fizzy and cell division cycle 20 related 1)
- FBXL17 (F-box and leucine rich repeat protein 17)
- RNF213 (ring finger protein 213)
- HSP90AB1 (heat shock protein 90 alpha family class B member 1)
- EMP1 (epithelial membrane protein 1)
- ZSWIM6 (zinc finger SWIM-type containing 6)
- VMP1 (vacuole membrane protein 1)
- CEMIP (cell migration inducing hyaluronidase 1)
- ROCK2 (Rho associated coiled-coil containing protein kinase 2)
- RABGAP1L (RAB GTPase activating protein 1 like)
- TBC1D5 (TBC1 domain family member 5)
- FMN1 (formin 1)
- PARP14 (poly(ADP-ribose) polymerase family member 14)
- TRIM56 (tripartite motif containing 56)
- RALGAPA2 (Ral GTPase activating protein catalytic subunit alpha 2)
- RAB10 (RAB10, member RAS oncogene family)
- PLOD2 (procollagen-lysine,2-oxoglutarate 5-dioxygenase 2)
- SYAP1 (synapse associated protein 1)
- MYCBP2 (MYC binding protein 2)
- DSCAM (DS cell adhesion molecule)
- CANX (calnexin)
- TRIP12 (thyroid hormone receptor interactor 12)
- DDX46 (DEAD-box helicase 46)
- ACTR3 (actin related protein 3)
- RBM25 (RNA binding motif protein 25)
- CAP1 (cyclase associated actin cytoskeleton regulatory protein 1)
- DOCK9 (dedicator of cytokinesis 9)
- DAPP1 (dual adaptor of phosphotyrosine and 3-phosphoinositides 1)
- DST (dystonin)
- SLC26A2 (solute carrier family 26 member 2)
- CDC42BPA (CDC42 binding protein kinase alpha)
- FARP1 (FERM, ARH/RhoGEF and pleckstrin domain protein 1)
- ANK3 (ankyrin 3)
- MTHFD2L (methylenetetrahydrofolate dehydrogenase (NADP+ dependent) 2 like)

Decreased expression (100):
- GAPDH (glyceraldehyde-3-phosphate dehydrogenase)
- ERO1A (endoplasmic reticulum oxidoreductase 1 alpha)
- EGFR (epidermal growth factor receptor)
- NDRG1 (N-myc downstream regulated 1)
- PHLDA1 (pleckstrin homology like domain family A member 1)
- TMSB10 (thymosin beta 10)
- FTH1 (ferritin heavy chain 1)
- EGR1 (early growth response 1)
- SEMA4B (semaphorin 4B)
- CEACAM6 (CEA cell adhesion molecule 6)
- LOC112694756 (uncharaterized LOC112694756)
- SMAD3 (SMAD family member 3)
- S100A10 (S100 calcium binding protein A10)
- PTMA (prothymosin alpha)
- IGFBP3 (insulin like growth factor binding protein 3)
- FHIP1A (FHF complex subunit HOOK interacting protein 1A)
- TPT1 (tumor protein, translationally-controlled 1)
- FAM13A (family with sequence similarity 13 member A)
- PKM (pyruvate kinase M1/2)
- KCMF1 (potassium channel modulatory factor 1)
- BTG1 (BTG anti-proliferation factor 1)
- WASF2 (WASP family member 2)
- PTPRM (protein tyrosine phosphatase receptor type M)
- RAB7A (RAB7A, member RAS oncogene family)
- LRP1B (LDL receptor related protein 1B)
- ARRDC3 (arrestin domain containing 3)
- TMEM165 (transmembrane protein 165)
- RPS25 (ribosomal protein S25)
- ZMYND8 (zinc finger MYND-type containing 8)
- DDX17 (DEAD-box helicase 17)
- SOD2 (superoxide dismutase 2)
- PDE8A (phosphodiesterase 8A)
- P4HB (prolyl 4-hydroxylase subunit beta)
- RPS24 (ribosomal protein S24)
- GSK3B (glycogen synthase kinase 3 beta)
- SEC31A (SEC31 homolog A, COPII component)
- RICTOR (RPTOR independent companion of MTOR complex 2)
- RAB1A (RAB1A, member RAS oncogene family)
- FNDC3B (fibronectin type III domain containing 3B)
- KDM2A (lysine demethylase 2A)
- H1-0 (H1.0 linker histone)
- RPL35A (ribosomal protein L35a)
- SLCO4A1 (solute carrier organic anion transporter family member 4A1)
- ARID2 (AT-rich interaction domain 2)
- RPLP1 (ribosomal protein lateral stalk subunit P1)
- SLC38A1 (solute carrier family 38 member 1)
- UBC (ubiquitin C)
- CAMTA1 (calmodulin binding transcription activator 1)
- ACTG1 (actin gamma 1)
- PPFIA1 (PPFI scaffold protein A1)
- GPC6 (glypican 6)
- NGLY1 (N-glycanase 1)
- POLR2A (RNA polymerase II subunit A)
- GRB10 (growth factor receptor bound protein 10)
- WDR45B (WD repeat domain 45B)
- TPD52 (tumor protein D52)
- SQSTM1 (sequestosome 1)
- HLA-B (major histocompatibility complex, class I, B)
- PTGS2 (prostaglandin-endoperoxide synthase 2)
- KMT2E (lysine methyltransferase 2E (inactive))
- HELZ (helicase with zinc finger)
- RBPJ (recombination signal binding protein for immunoglobulin kappa J region)
- MCL1 (MCL1 apoptosis regulator, BCL2 family member)
- RPS23 (ribosomal protein S23)
- HOOK2 (hook microtubule tethering protein 2)
- RPL34 (ribosomal protein L34)
- CST3 (cystatin C)
- RAB27B (RAB27B, member RAS oncogene family)
- PTPRJ (protein tyrosine phosphatase receptor type J)
- PLEC (plectin)
- PITPNC1 (phosphatidylinositol transfer protein cytoplasmic 1)
- ANKRD10 (ankyrin repeat domain 10)
- BHLHE40 (basic helix-loop-helix family member e40)
- IER3 (immediate early response 3)
- HBP1 (HMG-box transcription factor 1)
- RAP1B (RAP1B, member of RAS oncogene family)
- ENSA (endosulfine alpha)
- SEPTIN2 (septin 2)
- S100A6 (S100 calcium binding protein A6)
- ANKRD12 (ankyrin repeat domain 12)
- BRWD3 (bromodomain and WD repeat domain containing 3)
- FUS (FUS DNA/RNA binding protein)
- YWHAZ (tyrosine 3-monooxygenase/tryptophan 5-monooxygenase activation protein zeta)
- ANXA2 (annexin A2)
- MXI1 (MAX interactor 1, dimerization protein)
- HSPA5 (heat shock protein family A (Hsp70) member 5)
- NFKBIZ (NFKB inhibitor zeta)
- ADNP (activity dependent neuroprotector homeobox)
- HILPDA (hypoxia inducible lipid droplet associated)
- UVRAG (UV radiation resistance associated)
- RPS29 (ribosomal protein S29)
- HDLBP (high density lipoprotein binding protein)
- NFKBIA (NFKB inhibitor alpha)
- SBF2 (SET binding factor 2)
- RNMT (RNA guanine-7 methyltransferase)
- RPS21 (ribosomal protein S21)
- NPAS2 (neuronal PAS domain protein 2)
- FNIP1 (folliculin interacting protein 1)
- HERC4 (HECT and RLD domain containing E3 ubiquitin protein ligase 4)
- EGLN3 (egl-9 family hypoxia inducible factor 3)
